LJP005 HS578T 24H-AS-601245-3.33
Homo sapiens, Enrichr library LINCS L1000 Chem Pert

Set type: genes differentially expressed after treatment with a drug or compound
Resource: https://clue.io/

Up-regulated or higher (134):
ABCA1, ADH1B, ADRB2, AGL, AGT, AMFR, ANK2, ARAP2, ASPN, ATP2B1, BAG2, BLNK, C3, CA12, CCL19, CCN2, CD24, CD3D, CD9, CERS6, CLC, CLU, COBLL1, COL4A5, CPA3,
CSRP2, CST7, CTSG, CTSV, CYBRD1, DCN, DEFA4, DHRS2, DUSP1, EED, EFEMP1, EGR1, EPHA3, ERBB4, ESR1, ESRP2, ETNPPL, EXPH5, F3, FBLN1, FHL1, GAB2, GABRB1, GASK1B, GLUL,
GOLM1, GPM6A, GPNMB, GPX3, GRB14, GRIA2, GSN, GUK1, H1-2, HGF, HOPX, HSD11B1, HSD17B6, HSPB8, IDS, IFITM2, IFITM3, IFRD2, IGFBP2, IL13RA2, IL18, IL7R, IQGAP2, ITM2A, LRRC17,
LTBP1, MAN2A1, MAOA, MEIS1, MFAP5, MMP9, MXRA7, MYO5C, NHERF1, NINJ2, NOS3, NPC2, ORM1, P2RX5, PAX6, PCDH9, PDLIM3, PERP, PI3, PIK3R1, PLVAP, POSTN, PRKCB, PRR7, PTGDS,
PTN, RASGRP1, REEP5, RGS5, RPIA, RPL31, RRAGD, S100A9, SCGB2A2, SELENOP, SERPING1, SFN, SFRP4, SLC1A3, SLCO2A1, SORL1, SPARCL1, SPON1, SPRR1A, SST, STC1, TFPI, TGFA, TIMP3, TMEM106C,
TMEM126B, TNC, TPD52, TPSAB1, TPSB2, TSPAN7, WT1, XIST, ZNF91

Down-regulated or lower (77):
DNAJA1, DDIT4, COA3, BLVRA, PACSIN2, GABRP, MMP7, DLK1, PDE4B, HMOX1, C2CD5, ADGRG2, CTBP2, TFAP2C, SRGN, ITGA6, XBP1, RPS4Y1, FDFT1, DKK1, PDGFA, KLF4, TIPARP, MARCKS, BIRC2,
MYO10, NUP62, ETNK1, ASCC3, SHB, PTBP1, RRBP1, ALDH1A1, TRAM2, USP22, TXLNA, OPN3, ARHGEF2, TCN1, ABL1, XPO7, PHLDA1, FGFR2, JCHAIN, GRB10, ETV5, SMC4, VCP, KAZN, PROM1,
BICC1, SERPINB9, ELF5, MID1, DNAJB1, PCNA, CDC42EP3, HSPA6, STC2, MUC5B, ATG3, CDC25B, RASA1, SOX9, MAFF, LDLR, FOSL1, TRAPPC3, SYNCRIP, INHBB, CTSE, KIF20A, NES, FXYD5, HSPA8,
SLC16A3, UBE2I
